Organism: Homo sapiens
Source: Harmonizome dataset Tahoe Therapeutics Tahoe 100M Perturbation Atlas
Set type: drug perturbation
Association: gene-drug perturbation associations by differential expression of gene following drug perturbation
Measurement: gene expression by RNA-seq

Increased expression (100):
- POTEF (POTE ankyrin domain family member F)
- HSP90B1 (heat shock protein 90 beta family member 1)
- PABPC1 (poly(A) binding protein cytoplasmic 1)
- FNDC3B (fibronectin type III domain containing 3B)
- RNF145 (ring finger protein 145)
- RBPJ (recombination signal binding protein for immunoglobulin kappa J region)
- NPM1 (nucleophosmin 1)
- MAP4K5 (mitogen-activated protein kinase kinase kinase kinase 5)
- HSP90AB1 (heat shock protein 90 alpha family class B member 1)
- FXR1 (FMR1 autosomal homolog 1)
- GPBP1 (GC-rich promoter binding protein 1)
- CCNL1 (cyclin L1)
- ADAM9 (ADAM metallopeptidase domain 9)
- HNRNPDL (heterogeneous nuclear ribonucleoprotein D like)
- PAPOLA (poly(A) polymerase alpha)
- DYRK1A (dual specificity tyrosine phosphorylation regulated kinase 1A)
- KMT2E (lysine methyltransferase 2E (inactive))
- YTHDC1 (YTH N6-methyladenosine RNA binding protein C1)
- SLMAP (sarcolemma associated protein)
- ARID4B (AT-rich interaction domain 4B)
- WAC (WW domain containing adaptor with coiled-coil)
- FAM13A (family with sequence similarity 13 member A)
- GOLGA4 (golgin A4)
- KDM6A (lysine demethylase 6A)
- ERBIN (erbb2 interacting protein)
- MYO6 (myosin VI)
- NUP58 (nucleoporin 58)
- NAMPT (nicotinamide phosphoribosyltransferase)
- MBNL1 (muscleblind like splicing regulator 1)
- GRB10 (growth factor receptor bound protein 10)
- TPM3 (tropomyosin 3)
- CANX (calnexin)
- MKLN1 (muskelin 1)
- UBE2D3 (ubiquitin conjugating enzyme E2 D3)
- SPAG9 (sperm associated antigen 9)
- UBR5 (ubiquitin protein ligase E3 component n-recognin 5)
- ZFAND3 (zinc finger AN1-type containing 3)
- GPRC5A (G protein-coupled receptor class C group 5 member A)
- NCKAP1 (NCK associated protein 1)
- UBA6 (ubiquitin like modifier activating enzyme 6)
- ZNF292 (zinc finger protein 292)
- HNRNPA1 (heterogeneous nuclear ribonucleoprotein A1)
- EPS8 (EGFR pathway substrate 8, signaling adaptor)
- FHIP1A (FHF complex subunit HOOK interacting protein 1A)
- GBE1 (1,4-alpha-glucan branching enzyme 1)
- CLIP4 (CAP-Gly domain containing linker protein family member 4)
- AKAP13 (A-kinase anchoring protein 13)
- MEF2A (myocyte enhancer factor 2A)
- ABTB2 (ankyrin repeat and BTB domain containing 2)
- RAB1A (RAB1A, member RAS oncogene family)
- PTPRJ (protein tyrosine phosphatase receptor type J)
- RBM39 (RNA binding motif protein 39)
- FAM168A (family with sequence similarity 168 member A)
- DHX15 (DEAH-box helicase 15)
- PRRC2C (proline rich coiled-coil 2C)
- MYH9 (myosin heavy chain 9)
- APLP2 (amyloid beta precursor like protein 2)
- TFG (trafficking from ER to golgi regulator)
- PSMD14 (proteasome 26S subunit, non-ATPase 14)
- PDIA6 (protein disulfide isomerase family A member 6)
- RNASE3 (ribonuclease A family member 3)
- SEC23A (SEC23 homolog A, COPII component)
- HDGF (heparin binding growth factor)
- LRRFIP2 (LRR binding FLII interacting protein 2)
- CUL3 (cullin 3)
- RICTOR (RPTOR independent companion of MTOR complex 2)
- ITGB1 (integrin subunit beta 1)
- SETD5 (SET domain containing 5)
- PCBP2 (poly(rC) binding protein 2)
- CERT1 (ceramide transporter 1)
- ACTR3 (actin related protein 3)
- ZNF207 (zinc finger protein 207)
- HNRNPC (heterogeneous nuclear ribonucleoprotein C)
- HNRNPH1 (heterogeneous nuclear ribonucleoprotein H1)
- PSME4 (proteasome activator subunit 4)
- MAP4K4 (mitogen-activated protein kinase kinase kinase kinase 4)
- ATP13A3 (ATPase 13A3)
- TNPO1 (transportin 1)
- PPP2R2A (protein phosphatase 2 regulatory subunit Balpha)
- TMF1 (TATA element modulatory factor 1)
- SIK3 (SIK family kinase 3)
- CCNB1 (cyclin B1)
- VEGFA (vascular endothelial growth factor A)
- SREK1 (splicing regulatory glutamic acid and lysine rich protein 1)
- GARS1 (glycyl-tRNA synthetase 1)
- B4GALT5 (beta-1,4-galactosyltransferase 5)
- MCU (mitochondrial calcium uniporter)
- DSTN (destrin, actin depolymerizing factor)
- PPP1R13B (protein phosphatase 1 regulatory subunit 13B)
- USP53 (ubiquitin specific peptidase 53)
- PICALM (phosphatidylinositol binding clathrin assembly protein)
- TRA2A (transformer 2 alpha homolog)
- DHX9 (DExH-box helicase 9)
- ZC3H11A (zinc finger CCCH-type containing 11A)
- EEF2 (eukaryotic translation elongation factor 2)
- HNRNPU (heterogeneous nuclear ribonucleoprotein U)
- RHEB (Ras homolog, mTORC1 binding)
- G3BP2 (G3BP stress granule assembly factor 2)
- TOP2A (DNA topoisomerase II alpha)
- IRF6 (interferon regulatory factor 6)

Decreased expression (100):
GAPDH, TMSB10, FN1, ITGA2, HSPA5, LAMB3, ACTG1, FTL, NDRG1, LAMC2, TPT1, S100A6, HMGA1, S100A10, RPL34, RPLP1, LOC112694756, PARP14, LMO7, LPP, LMNA, EFNA5, MAP1B, CCND1, SERPINB1,
IFI27, NAV2, AHNAK, KRT19, ZFP36L1, TM4SF1, RRBP1, RPL35A, ENO1, BASP1, TRIO, RPL12, STAT1, MT2A, KRT7, IFI6, IFI16, SAMD4A, SDC4, ISG15, ANXA2, CTSB, TMSB4X, KLF6, IFITM3,
RPL30, H1-0, KRT18, DUSP6, IGFBP3, RPS19, TNFRSF10D, PLSCR1, WSB1, DSG2, INPP4B, ZBTB20, FLNA, RAB11FIP1, GNAS, SOX4, TEAD1, CAVIN1, TUBB4B, GNAI2, RPL32, GPX4, FTH1, IFITM1, LGALS1,
RUNX1, HMGB1, RPL26, PTPRF, PLOD2, MX2, PLEC, RPL19, ATP1B1, AHNAK2, SLC16A3, ARF1, ALCAM, TUBB, MYL12A, TPI1, RPS24, RIGI, MAML2, SQSTM1, S100A11, HLA-A, FER, LIMCH1, SMAD3

Set: Valdecoxib_NCI-H2347
Valdecoxib perturbation in NCI-H2347 cell line (Tahoe Therapeutics)
